Organism: Homo sapiens
Source: Enrichr library LINCS L1000 Chem Pert
Set type: genes differentially expressed after treatment with a drug or compound
Resource: https://clue.io/

Up-regulated or higher (138):
- ADAP2 (ArfGAP with dual PH domains 2)
- ADH5 (alcohol dehydrogenase 5 (class III), chi polypeptide)
- ALDOB (aldolase, fructose-bisphosphate B)
- ANKRA2 (ankyrin repeat family A member 2)
- ANKRD12 (ankyrin repeat domain 12)
- APAF1 (apoptotic peptidase activating factor 1)
- APBB2 (amyloid beta precursor protein binding family B member 2)
- APOE (apolipoprotein E)
- ARHGAP28 (Rho GTPase activating protein 28)
- ARMC1 (armadillo repeat containing 1)
- ARMH3 (armadillo like helical domain containing 3)
- ARRB2 (arrestin beta 2)
- ASB4 (ankyrin repeat and SOCS box containing 4)
- ASXL2 (ASXL transcriptional regulator 2)
- ATP2B2 (ATPase plasma membrane Ca2+ transporting 2)
- AZGP1P1 (AZGP1 pseudogene 1)
- B3GALT1 (beta-1,3-galactosyltransferase 1)
- BAP1 (BRCA1 associated deubiquitinase 1)
- BATF (basic leucine zipper ATF-like transcription factor)
- BBS4 (Bardet-Biedl syndrome 4)
- BSPRY (B-box and SPRY domain containing)
- C1QA (complement C1q A chain)
- C5 (complement C5)
- C6orf62 (chromosome 6 open reading frame 62)
- CACNA1I (calcium voltage-gated channel subunit alpha1 I)
- CAPZA2 (capping actin protein of muscle Z-line subunit alpha 2)
- CCHCR1 (coiled-coil alpha-helical rod protein 1)
- CCKAR (cholecystokinin A receptor)
- CCNF (cyclin F)
- CCR9 (C-C motif chemokine receptor 9)
- CD81 (CD81 molecule)
- CD84 (CD84 molecule)
- CDC40 (cell division cycle 40)
- CDV3 (CDV3 homolog)
- CENPC (centromere protein C)
- CEP68 (centrosomal protein 68)
- CEP97 (centrosomal protein 97)
- CFTR (CF transmembrane conductance regulator)
- CHAF1B (chromatin assembly factor 1 subunit B)
- CLN3 (CLN3 lysosomal/endosomal transmembrane protein, battenin)
- CLN8 (CLN8 transmembrane ER and ERGIC protein)
- CLU (clusterin)
- CNOT8 (CCR4-NOT transcription complex subunit 8)
- CNTN1 (contactin 1)
- COL11A2 (collagen type XI alpha 2 chain)
- COL19A1 (collagen type XIX alpha 1 chain)
- CRBN (cereblon)
- CREB1 (cAMP responsive element binding protein 1)
- DEPDC1 (DEP domain containing 1)
- DICER1 (dicer 1, ribonuclease III)
- DNAI2 (dynein axonemal intermediate chain 2)
- DNASE1L1 (deoxyribonuclease 1 like 1)
- DTNA (dystrobrevin alpha)
- DVL1 (dishevelled segment polarity protein 1)
- EIF1AY (eukaryotic translation initiation factor 1A Y-linked)
- EIF4E2 (eukaryotic translation initiation factor 4E family member 2)
- EIF6 (eukaryotic translation initiation factor 6)
- EML3 (EMAP like 3)
- EP300 (EP300 lysine acetyltransferase)
- EPHA3 (EPH receptor A3)
- EPS15 (epidermal growth factor receptor pathway substrate 15)
- EPS8L1 (EPS8 signaling adaptor L1)
- ERC2 (ELKS/RAB6-interacting/CAST family member 2)
- ESR1 (estrogen receptor 1)
- FGF5 (fibroblast growth factor 5)
- FKBP4 (FKBP prolyl isomerase 4)
- FN1 (fibronectin 1)
- FNBP1 (formin binding protein 1)
- FOXC2 (forkhead box C2)
- GAS2 (growth arrest specific 2)
- GCNT2 (glucosaminyl (N-acetyl) transferase 2 (I blood group))
- GMCL1 (germ cell-less 1, spermatogenesis associated)
- GNA11 (G protein subunit alpha 11)
- GORASP2 (golgi reassembly stacking protein 2)
- GPC1 (glypican 1)
- GRAMD1B (GRAM domain containing 1B)
- GULP1 (GULP PTB domain containing engulfment adaptor 1)
- HADHA (hydroxyacyl-CoA dehydrogenase trifunctional multienzyme complex subunit alpha)
- HAGH (hydroxyacylglutathione hydrolase)
- HAVCR1 (hepatitis A virus cellular receptor 1)
- HEBP1 (heme binding protein 1)
- HEMK1 (HemK methyltransferase 1, mitochondrial release factors N(5)-glutamine)
- HLF (HLF transcription factor, PAR bZIP family member)
- HLTF (helicase like transcription factor)
- HNF4G (hepatocyte nuclear factor 4 gamma)
- HOMER2 (homer scaffold protein 2)
- HSP90B1 (heat shock protein 90 beta family member 1)
- HSPH1 (heat shock protein family H (Hsp110) member 1)
- HUS1 (HUS1 checkpoint clamp component)
- IGHM (immunoglobulin heavy constant mu)
- IKBKE (inhibitor of nuclear factor kappa B kinase subunit epsilon)
- IL16 (interleukin 16)
- IL6ST (interleukin 6 cytokine family signal transducer)
- IMPG1 (interphotoreceptor matrix proteoglycan 1)
- INVS (inversin)
- ITGA2 (integrin subunit alpha 2)
- ITGA2B (integrin subunit alpha 2b)
- KNL1 (kinetochore scaffold 1)
- LARP1 (La ribonucleoprotein 1, translational regulator)
- MELK (maternal embryonic leucine zipper kinase)
- MOG (myelin oligodendrocyte glycoprotein)
- MPIG6B (megakaryocyte and platelet inhibitory receptor G6b)
- MROH9 (maestro heat like repeat family member 9)
- NABP1 (nucleic acid binding protein 1)
- NREP (neuronal regeneration related protein)
- NUP214 (nucleoporin 214)
- NUSAP1 (nucleolar and spindle associated protein 1)
- P2RY13 (purinergic receptor P2Y13)
- P4HTM (prolyl 4-hydroxylase, transmembrane)
- PHGDH (phosphoglycerate dehydrogenase)
- PLP1 (proteolipid protein 1)
- PLXDC1 (plexin domain containing 1)
- PLXNA1 (plexin A1)
- PMM2 (phosphomannomutase 2)
- PODXL (podocalyxin like)
- POLG2 (DNA polymerase gamma 2, accessory subunit)
- PPP1R14B (protein phosphatase 1 regulatory inhibitor subunit 14B)
- PTK2B (protein tyrosine kinase 2 beta)
- RBMX (RNA binding motif protein X-linked)
- RFPL2 (ret finger protein like 2)
- RFX1 (regulatory factor X1)
- RNASEH2A (ribonuclease H2 subunit A)
- RNF34 (ring finger protein 34)
- RPL18 (ribosomal protein L18)
- SH3BP5 (SH3 domain binding protein 5)
- SIKE1 (suppressor of IKBKE 1)
- SLC22A1 (solute carrier family 22 member 1)
- SLC38A7 (solute carrier family 38 member 7)
- SMG7-AS1 (SMG7 antisense RNA 1)
- SORBS3 (sorbin and SH3 domain containing 3)
- SPPL2B (signal peptide peptidase like 2B)
- SQLE (squalene epoxidase)
- SSTR3 (somatostatin receptor 3)
- STUM (stum, mechanosensory transduction mediator homolog)
- SZRD1 (SUZ RNA binding domain containing 1)
- TADA3 (transcriptional adaptor 3)
- XYLB (xylulokinase)
- ZNF586 (zinc finger protein 586)

Down-regulated or lower (103):
- ACTG1 (actin gamma 1)
- ADAR (adenosine deaminase RNA specific)
- ADCY9 (adenylate cyclase 9)
- ADO (2-aminoethanethiol dioxygenase)
- AK2 (adenylate kinase 2)
- ALDH1A2 (aldehyde dehydrogenase 1 family member A2)
- ANAPC5 (anaphase promoting complex subunit 5)
- ANKRD27 (ankyrin repeat domain 27)
- APOBEC3A (apolipoprotein B mRNA editing enzyme catalytic subunit 3A)
- APPBP2 (amyloid beta precursor protein binding protein 2)
- ARHGAP33 (Rho GTPase activating protein 33)
- AURKA (aurora kinase A)
- BEX4 (brain expressed X-linked 4)
- BMP4 (bone morphogenetic protein 4)
- BTN3A1 (butyrophilin subfamily 3 member A1)
- BTN3A3 (butyrophilin subfamily 3 member A3)
- C1RL (complement C1r subcomponent like)
- CAMSAP2 (calmodulin regulated spectrin associated protein family member 2)
- CARD10 (caspase recruitment domain family member 10)
- CCDC40 (coiled-coil domain 40 molecular ruler complex subunit)
- CCT8L2 (chaperonin containing TCP1 subunit 8 like 2)
- CCZ1 (CCZ1 vacuolar protein trafficking and biogenesis associated)
- CD163 (CD163 molecule)
- CD3E (CD3 epsilon subunit of T-cell receptor complex)
- CD47 (CD47 molecule)
- CDH6 (cadherin 6)
- CHN2 (chimerin 2)
- CKS2 (CDC28 protein kinase regulatory subunit 2)
- CLBA1 (clathrin binding box of aftiphilin containing 1)
- CLPP (caseinolytic mitochondrial matrix peptidase proteolytic subunit)
- CLTC (clathrin heavy chain)
- COL4A3 (collagen type IV alpha 3 chain)
- CPSF7 (cleavage and polyadenylation specific factor 7)
- CTSE (cathepsin E)
- CTTN (cortactin)
- CYP1A2 (cytochrome P450 family 1 subfamily A member 2)
- DAPK3 (death associated protein kinase 3)
- DCP1A (decapping mRNA 1A)
- DCTN4 (dynactin subunit 4)
- DLG5 (discs large MAGUK scaffold protein 5)
- DNAI1 (dynein axonemal intermediate chain 1)
- EFCAB11 (EF-hand calcium binding domain 11)
- EGFR (epidermal growth factor receptor)
- EHD4 (EH domain containing 4)
- EIF1AX (eukaryotic translation initiation factor 1A X-linked)
- ELAVL1 (ELAV like RNA binding protein 1)
- EPAS1 (endothelial PAS domain protein 1)
- EYA2 (EYA transcriptional coactivator and phosphatase 2)
- FEV (FEV transcription factor, ETS family member)
- FFAR2 (free fatty acid receptor 2)
- FSTL3 (follistatin like 3)
- GAPDH (glyceraldehyde-3-phosphate dehydrogenase)
- GDPD5 (glycerophosphodiester phosphodiesterase domain containing 5)
- GORASP1 (golgi reassembly stacking protein 1)
- GPATCH3 (G-patch domain containing 3)
- GRIN1 (glutamate ionotropic receptor NMDA type subunit 1)
- GUF1 (GTP binding elongation factor GUF1)
- H2BC14 (H2B clustered histone 14)
- H2BC8 (H2B clustered histone 8)
- HFE (homeostatic iron regulator)
- HTR2C (5-hydroxytryptamine receptor 2C)
- HTR3A (5-hydroxytryptamine receptor 3A)
- IL22RA1 (interleukin 22 receptor subunit alpha 1)
- IL9R (interleukin 9 receptor)
- IMPDH1 (inosine monophosphate dehydrogenase 1)
- IRF5 (interferon regulatory factor 5)
- ISYNA1 (inositol-3-phosphate synthase 1)
- KAZN (kazrin, periplakin interacting protein)
- KRAS (KRas proto-oncogene, GTPase)
- LBP (lipopolysaccharide binding protein)
- LHX1 (LIM homeobox 1)
- LMO4 (LIM domain only 4)
- LSR (lipolysis stimulated lipoprotein receptor)
- MAPKAPK2 (MAPK activated protein kinase 2)
- MFNG (MFNG O-fucosylpeptide 3-beta-N-acetylglucosaminyltransferase)
- MTCL1 (microtubule crosslinking factor 1)
- MYO10 (myosin X)
- NOS3 (nitric oxide synthase 3)
- NPRL2 (NPR2 like, GATOR1 complex subunit)
- NR4A3 (nuclear receptor subfamily 4 group A member 3)
- NUS1P3 (NUS1 pseudogene 3)
- OXA1L (OXA1L mitochondrial inner membrane insertase)
- PCM1 (pericentriolar material 1)
- PDS5B (PDS5 cohesin associated factor B)
- PPP1R17 (protein phosphatase 1 regulatory subunit 17)
- PTPRF (protein tyrosine phosphatase receptor type F)
- PTPRO (protein tyrosine phosphatase receptor type O)
- RAB3GAP2 (RAB3 GTPase activating non-catalytic protein subunit 2)
- RABEPK (Rab9 effector protein with kelch motifs)
- RANBP9 (RAN binding protein 9)
- RECK (reversion inducing cysteine rich protein with kazal motifs)
- RHOV (ras homolog family member V)
- TCF20 (transcription factor 20)
- TDRD3 (tudor domain containing 3)
- TGFBR2 (transforming growth factor beta receptor 2)
- TIAM1 (TIAM Rac1 associated GEF 1)
- TIMM10B (translocase of inner mitochondrial membrane 10B)
- TP53BP1 (tumor protein p53 binding protein 1)
- TRIB3 (tribbles pseudokinase 3)
- UBR5 (ubiquitin protein ligase E3 component n-recognin 5)
- VAT1 (vesicle amine transport 1)
- YRDC (yrdC N6-threonylcarbamoyltransferase domain containing)
- ZWILCH (zwilch kinetochore protein)

Set: CPC008 HT29 6H-ncgc00167398-02-10.0
